Organism: Homo sapiens
Source: Harmonizome dataset LINCS L1000 CMAP Signatures of Differentially Expressed Genes for Small Molecules
Set type: small molecule perturbation
Association: gene-small molecule associations by differential expression of gene following small molecule perturbation
Measurement: gene expression by L1000 assay

Increased expression (34):
FN1, CPB1, 1060P11.3, MYO5C, H2AC6, CKB, IDO1, CFD, SCD, H2BC12, NUPR1, H2BC5, DDX42, SELENBP1, CCNB2, ELANE, KRT18, SELENOP, WT1, LYZ, GATA6, TCF7L2, MSLN, H2BC8, LGALS2,
FUT1, RBM47, SLC2A3, CXCL9, PRTN3, CA12, MUC4, KLK10, H2BC12L

Decreased expression (44):
- ZIC1 (Zic family zinc finger 1)
- TIPARP (TCDD inducible poly(ADP-ribose) polymerase)
- CSRP2 (cysteine and glycine rich protein 2)
- IFIT1 (interferon induced protein with tetratricopeptide repeats 1)
- WNT5A (Wnt family member 5A)
- IL1B (interleukin 1 beta)
- MET (MET proto-oncogene, receptor tyrosine kinase)
- ADAMTS5 (ADAM metallopeptidase with thrombospondin type 1 motif 5)
- EGFR (epidermal growth factor receptor)
- MMP3 (matrix metallopeptidase 3)
- SDC2 (syndecan 2)
- KRT7 (keratin 7)
- DKK3 (dickkopf Wnt signaling pathway inhibitor 3)
- PTGS2 (prostaglandin-endoperoxide synthase 2)
- ALDH1A3 (aldehyde dehydrogenase 1 family member A3)
- TMEM47 (transmembrane protein 47)
- TNC (tenascin C)
- SSBP2 (single stranded DNA binding protein 2)
- CYP1B1 (cytochrome P450 family 1 subfamily B member 1)
- TNFAIP6 (TNF alpha induced protein 6)
- TNFRSF11B (TNF receptor superfamily member 11b)
- RECQL (RecQ like helicase)
- BCAT1 (branched chain amino acid transaminase 1)
- STOM (stomatin)
- CXCL5 (C-X-C motif chemokine ligand 5)
- ANK3 (ankyrin 3)
- THBS1 (thrombospondin 1)
- C6orf62 (chromosome 6 open reading frame 62)
- IGFBP3 (insulin like growth factor binding protein 3)
- INHBA (inhibin subunit beta A)
- FHL1 (four and a half LIM domains 1)
- NR1D2 (nuclear receptor subfamily 1 group D member 2)
- NEBL (nebulette)
- SGCE (sarcoglycan epsilon)
- CCN2 (cellular communication network factor 2)
- CXCL8 (C-X-C motif chemokine ligand 8)
- SERPINE1 (serpin family E member 1)
- MGLL (monoglyceride lipase)
- ADIRF (adipogenesis regulatory factor)
- CD59 (CD59 molecule (CD59 blood group))
- SPP1 (secreted phosphoprotein 1)
- GOLT1B (golgi transport 1B)
- POSTN (periostin)
- CRYAB (crystallin alpha B)

Set: BRD-K94176593_TWS-119_PC3_24_h_10_um
